Set: CPC001 PC3 24H-trichostatin a-10.0
Species: Homo sapiens
Database: Enrichr library LINCS L1000 Chem Pert
Set type: genes differentially expressed after treatment with a drug or compound
Resource: https://clue.io/

Up-regulated or higher (218):
ABCC6, ABRAXAS2, ACAT2, ACKR4, ACO2, ACOT9, ACRV1, ADCK2, ADH5, ADIPOR1, ADRA2A, AHCYL2, AIMP1, AK2, AKAP8L, AKR1C2, AKR1C3, ALDH1B1, AMDHD2, ANGEL2, AP1S1, AP1S2, AP3D1, APMAP, APOE,
APOOL, ARHGAP28, ARHGAP33, ARHGAP35, ARID1A, ARL4C, ATP6AP2, ATXN2L, BAP1, BCL7C, BEST2, BHMT2, BIN3, BMP15, BRCA2, BTF3P11, C1QB, C2CD3, CA12, CA4, CACNA1D, CALD1, CAPG, CAPZB, CASKIN2,
CCHCR1, CCKBR, CCNA1, CCNA2, CCND1, CCND2, CD58, CDK10, CDK13, CEACAM1, CEP104, CHERP, CHMP4A, CHRD, CLDN18, CLEC16A, CLPX, COG4, COL6A3, COPS7B, COPS8, COPZ2, CORO1A, CORO1B, CREG1,
CRH, CSF2, CSTF2, CXCL5, CYP1B1, CYP39A1, CYP4B1, DCTD, DDX52, DGCR8, DHRS12, DHX38, DICER1, DKK3, DMTN, DNMT3L, DPM2, DPT, DR1, DST, DSTNP2, DYRK2, DZIP1, ECEL1, EDA,
EDDM3B, EDEM3, EI24, ELK1, EMG1, EN1, ENDOU, EPOR, ERBB3, ETV2, ETV5, FAM174C, FAM53C, FAS, FASTKD5, FBXL12, FBXO24, FEZ2, FSHB, FZD9, GADD45A, GHR, GNAI3, GNAQ, GOLGA1,
GRK6, GRWD1, GSC2, GTF2E2, GZMH, H2AX, H2AZ2, HDAC6, HIGD1B, HIGD2A, HLA-DRA, HSPH1, IGHM, INPP1, ISYNA1, ITGA2, ITGB4, ITM2B, KCTD14, KDM6A, KIF18B, LAMA3, LAP3, LHFPL6, MAP2K2,
MAP3K4, MEIS3P1, MELK, MPIG6B, MRPS12, MT1G, MTMR7, MXI1, NABP1, NAXD, NBR1, NCR3, NEU2, NOLC1, NOTCH1, NOX4, NSG2, OAT, OGFOD3, PAGR1, PATJ, PBX1, PCNX1, PDE3B, PIGF,
PIN1P1, PMEPA1, PMVK, PNP, PPP1R3D, PRDX6, PRPSAP2, PTK2B, PTPRF, RANBP9, RASA1, RELB, REX1BD, RPAIN, RTN3, SDC1, SEPTIN6, SLC25A14, SLC2A6, SLC5A6, SPP1, SRCAP, TAF1A, TAF7L, TAF9B,
TAX1BP1, TCP10L3, TCP11L1, THAP12, TMEM230, TMEM97, UBE2C, UBL4A, UBQLN2, VCAM1, VWA7, WASHC3, WNT7A, ZNF586, ZNF813, ZNF814, ZNF816, ZWINT

Down-regulated or lower (283):
AASDHPPT, ACSBG1, ACTB, ACTN4, ACTR2, ACTR5, ADAT1, ADCY1, ADD3, ADGRE3, ADSL, AGER, AIMP2, AJAP1, AKT3, ALDH9A1, ALG12, ALMS1, ALOX5AP, ALX3, AMD1, AMH, AMIGO2, ANKRD27, AP1M2,
APAF1, APC2, APOBEC3G, APOBR, APPBP2, ARAP2, ARHGAP25, ARHGAP33, ARHGEF12, ARHGEF40, ARID4B, ARL3, ARMC8, ASB1, ASGR1, ASIC2, ASMT, ASNS, ATP2A3, ATP5MG, ATP6V0B, ATP6V1A, ATP6V1D, ATRX, AURKA,
B3GALT1, BABAM2, BAIAP2, BBIP1, BCL2L10, BHLHE40, BICD2, BIN1, BLCAP, BLK, BMP5, BMP6, BMP7, BOP1, BRF2, BTN3A1, C1orf56, C2, C2CD2, CACNB1, CALML3, CALY, CAMK2G, CAPN3, CASK,
CASP10, CBX3, CCHCR1, CCL18, CCL5, CCNB2, CD207, CD209, CD47, CD52, CD6, CD84, CDC14A, CDC14B, CDC16, CDH11, CDH18, CDHR1, CDK19, CDK5RAP3, CDKL5, CDKN1C, CDV3, CENPM, CES3,
CHAT, CHD3, CHL1, CHMP1B, CHRNA4, CHRNG, CIRBP, CISD1, CLEC1B, CLEC4M, CLEC7A, CLINT1, CNOT7, COA1, COL10A1, COL4A6, COL5A1, COMMD4, CREB1, CROCC, CROCCP3, CRYZ, CTAG2, CX3CR1, CYP1A1,
DACH1, DAXX, DBN1, DCAF6, DCAF7, DCK, DDOST, DDR1, DDX43, DDX46, DEGS1, DENR, DICER1, DKK3, DMAC2L, DSP, DTNB, DUSP3, DUSP4, EED, EFNA4, EHBP1, EHMT1, EIF4G1, EIF5A,
ELF4, ELK4, ELMO1, EPHA4, EPHB1, EPRS1, ERAP1, ERLIN1, ESRRG, EXOSC2, EYA2, FAM13A, FBLN1, FBLN2, FBXO11, FBXW4P1, FDFT1, FERMT2, FEV, FGF18, FGFR2, FHL1, FKBP1A, FOSL1, FOXD2,
FRAT2, FUBP1, FXYD7, FZD1, GABRA5, GABRP, GABRR2, GAP43, GAPDH, GATA1, GFI1B, GH1, GK, GLOD4, GMIP, GNAS, GNL3L, GOLGA7, GORASP2, GPAA1, GPATCH3, GPR161, GPR25, GRAMD1B, GRK3,
GRM4, GTF2A1, H2AC8, H2AZ2, H2BC8, H3C11, HAMP, HAX1, HBB, HCN2, HILPDA, HLA-DMA, HNRNPH2, HOMER3, HOXC4, HR44, HROB, IL1A, ILK, JMJD6, JPT2, KDELR2, KIF14, KNG1, KNL1,
LAGE3, LAMP5, LINC00574, LINC01565, LSR, LYRM1, MAPKAPK2, MMP16, MVB12B, MYBL2, MYL9, MYO1F, NALF2, NENF, NIPSNAP1, NISCH, NMT1, NOSIP, NPRL3, NUDT21, NUP133, NUS1P3, OARD1, OPLAH, OXCT1,
PCM1, POLD4, PPAN, PSME2, PTPRC, PYROXD1, QTGAL, RAC2, RECK, RFX5, RPA3, RPN1, RUVBL1, SGF29, SH3BP5, SLC25A16, SLC25A46, SMAD3, SOS2, STAT5B, TACC2, TCIM, TEX264, TIMM17B, TMCO1,
TOP2A, TRAPPC6A, TUBB6, USP7, UTP25, VPS72, ZC2HC1C, ZNF395
